Gene list: CPC014 SKB 24H-s1170-10.0
Species: Homo sapiens
Database: Enrichr library LINCS L1000 Chem Pert
Set type: genes differentially expressed after treatment with a drug or compound
Resource: https://clue.io/

Up-regulated or higher (65):
- AAGAB (alpha and gamma adaptin binding protein)
- ADRA2B (adrenoceptor alpha 2B)
- AKAP6 (A-kinase anchoring protein 6)
- ALOX5AP (arachidonate 5-lipoxygenase activating protein)
- AP2S1 (adaptor related protein complex 2 subunit sigma 1)
- ARHGDIA (Rho GDP dissociation inhibitor alpha)
- ARMH3 (armadillo like helical domain containing 3)
- ATP6V0E1 (ATPase H+ transporting V0 subunit e1)
- CASP6 (caspase 6)
- CBLL1 (Cbl proto-oncogene like 1)
- CCT6A (chaperonin containing TCP1 subunit 6A)
- CDC14B (cell division cycle 14B)
- CDH2 (cadherin 2)
- CYP1A2 (cytochrome P450 family 1 subfamily A member 2)
- DDB2 (damage specific DNA binding protein 2)
- DERA (deoxyribose-phosphate aldolase)
- DMPK (DM1 protein kinase)
- DNAH3 (dynein axonemal heavy chain 3)
- DPT (dermatopontin)
- ERBB3 (erb-b2 receptor tyrosine kinase 3)
- ERG28 (ergosterol biosynthesis 28 homolog)
- FAM135A (family with sequence similarity 135 member A)
- FBXO11 (F-box protein 11)
- FOSL2 (FOS like 2, AP-1 transcription factor subunit)
- GCAT (glycine C-acetyltransferase)
- GINS3 (GINS complex subunit 3)
- GUCY1B1 (guanylate cyclase 1 soluble subunit beta 1)
- GUCY1B2 (guanylate cyclase 1 soluble subunit beta 2 (pseudogene))
- HIGD1A (HIG1 hypoxia inducible domain family member 1A)
- HUS1 (HUS1 checkpoint clamp component)
- IDH1 (isocitrate dehydrogenase (NADP(+)) 1)
- IGHM (immunoglobulin heavy constant mu)
- IL17RC (interleukin 17 receptor C)
- INPP5D (inositol polyphosphate-5-phosphatase D)
- IPPK (inositol-pentakisphosphate 2-kinase)
- KAZN (kazrin, periplakin interacting protein)
- KCND3 (potassium voltage-gated channel subfamily D member 3)
- KCNF1 (potassium voltage-gated channel modifier subfamily F member 1)
- KCNK15 (potassium two pore domain channel subfamily K member 15)
- KIAA0753 (KIAA0753)
- KLHL27 (kelch like family member 27)
- LOC100170939
- LYRM1 (LYR motif containing 1)
- METTL4 (methyltransferase 4, N6-adenosine)
- NOC2L (NOC2 like nucleolar associated transcriptional repressor)
- NR1H2 (nuclear receptor subfamily 1 group H member 2)
- NRSN2 (neurensin 2)
- NRTN (neurturin)
- NXT1 (nuclear transport factor 2 like export factor 1)
- PLA2G2E (phospholipase A2 group IIE)
- PRP4K (pre-mRNA processing factor kinase PRP4K)
- PTK2B (protein tyrosine kinase 2 beta)
- RAB11FIP2 (RAB11 family interacting protein 2)
- RABL6 (RAB, member RAS oncogene family like 6)
- RPAP1 (RNA polymerase II associated protein 1)
- SOX11 (SRY-box transcription factor 11)
- SPAG7 (sperm associated antigen 7)
- TACC2 (transforming acidic coiled-coil containing protein 2)
- TAOK2 (TAO kinase 2)
- TGM2 (transglutaminase 2)
- TIMCC (TIM double twin CX3C motif chaperone)
- TRIM13 (tripartite motif containing 13)
- VPS72 (vacuolar protein sorting 72 homolog)
- XK (X-linked Kx blood group antigen, Kell and VPS13A binding protein)
- ZNF287 (zinc finger protein 287)

Down-regulated or lower (69):
- ACAA1 (acetyl-CoA acyltransferase 1)
- ACSF2 (acyl-CoA synthetase family member 2)
- ADCK2 (aarF domain containing kinase 2)
- AKR1B1 (aldo-keto reductase family 1 member B)
- AKT1 (AKT serine/threonine kinase 1)
- ALDOA (aldolase, fructose-bisphosphate A)
- ARHGAP28 (Rho GTPase activating protein 28)
- ARHGAP33 (Rho GTPase activating protein 33)
- ATOX1 (antioxidant 1 copper chaperone)
- ATP2B1 (ATPase plasma membrane Ca2+ transporting 1)
- BEX4 (brain expressed X-linked 4)
- BTD (biotinidase)
- CASP1 (caspase 1)
- CCHCR1 (coiled-coil alpha-helical rod protein 1)
- CD27 (CD27 molecule)
- CDC14B (cell division cycle 14B)
- CDH6 (cadherin 6)
- CDK10 (cyclin dependent kinase 10)
- CDKN2D (cyclin dependent kinase inhibitor 2D)
- CEND1 (cell cycle exit and neuronal differentiation 1)
- CENPS (centromere protein S)
- CHD7 (chromodomain helicase DNA binding protein 7)
- CILP (cartilage intermediate layer protein)
- CLEC7A (C-type lectin domain containing 7A)
- CPNE6 (copine 6)
- CRYZ (crystallin zeta)
- CTBS (chitobiase)
- DDX28 (DEAD-box helicase 28)
- DKC1 (dyskerin pseudouridine synthase 1)
- ECPAS (Ecm29 proteasome adaptor and scaffold)
- EIF3M (eukaryotic translation initiation factor 3 subunit M)
- EIF5A (eukaryotic translation initiation factor 5A)
- EIF5B (eukaryotic translation initiation factor 5B)
- EXT2 (exostosin glycosyltransferase 2)
- FAM149B1 (family with sequence similarity 149 member B1)
- FCAR (Fc alpha receptor)
- FGA (fibrinogen alpha chain)
- FGF2 (fibroblast growth factor 2)
- FOSL1 (FOS like 1, AP-1 transcription factor subunit)
- GAPDH (glyceraldehyde-3-phosphate dehydrogenase)
- GDPD5 (glycerophosphodiester phosphodiesterase domain containing 5)
- GMFB (glia maturation factor beta)
- HBB (hemoglobin subunit beta)
- HDAC6 (histone deacetylase 6)
- HNRNPAB (heterogeneous nuclear ribonucleoprotein A/B)
- HTR3A (5-hydroxytryptamine receptor 3A)
- IDH2 (isocitrate dehydrogenase (NADP(+)) 2)
- IGFBP1 (insulin like growth factor binding protein 1)
- JPT2 (Jupiter microtubule associated homolog 2)
- KIAA0319L (KIAA0319 like)
- KIFBP (kinesin family binding protein)
- KLHL21 (kelch like family member 21)
- LCOR (ligand dependent nuclear receptor corepressor)
- LINC01565 (long independently transcribed non-coding RNA 1565)
- LINC03124 (long independently transcribed non-coding RNA 3124)
- LMF2 (lipase maturation factor 2)
- MAPKAPK5 (MAPK activated protein kinase 5)
- NPR2 (natriuretic peptide receptor 2)
- PIGB (phosphatidylinositol glycan anchor biosynthesis class B)
- PLK1 (polo like kinase 1)
- RETREG2 (reticulophagy regulator family member 2)
- RITA1 (RBPJ interacting and tubulin associated 1)
- RNMT (RNA guanine-7 methyltransferase)
- SLC5A6 (solute carrier family 5 member 6)
- SPDL1 (spindle apparatus coiled-coil protein 1)
- TAF7L (TATA-box binding protein associated factor 7 like)
- TARBP1 (tRNA guanosine 2 -O-methyltransferase TARBP1)
- TRAPPC14 (trafficking protein particle complex subunit 14)
- UGGT1 (UDP-glucose glycoprotein glucosyltransferase 1)
